PSMB9 KO human GSE23702 sample 1567
Homo sapiens, Enrichr library Gene Perturbations from GEO

Study: GSE23702
Set type: genes differentially expressed after knockdown, knockout, mutation or overexpression of the named gene
Resource: http://www.ncbi.nlm.nih.gov/geo/

Up-regulated or higher (364):
ASRGL1, ADPRH, BTN3A3, TRIM5, LSP1, CCL4L1, ITGAM, PIK3R3, FYTTD1, PHC3, RNU5A-1, LGALS12, C1RL, HLA-J, ACSS2, TMEM120A, APOBEC3H, COQ10B, ELK3, DEFA3, IL16, AOC1, C5AR1, CD177, MYL6,
MLKL, LILRA2, GHRL, TMEM229B, ADGRE2, FBXW10, ZNF224, CR1, TGM2, PIM1, MAFB, PTPRJ, APOBEC3G, PNLIPRP3, LOC100034248, GIMAP2, ADH1A, RIGI, CD82, ATL1, CSF2RB, FPR2, BMP2, CR1L, KCNJ10,
MIR495, ZNF716, TCEAL9, PSMB11, USP33, ESRRG, VIT, TAP1, PIK3AP1, GCA, SERPINA1, IL1B, IFIT5, FOLH1, OAS1, GPR34, CAPG, SPX, SLAMF7, USP18, FCER1G, GBP4, EFCAB13, SPP1, FFAR2,
ITGB3, PXN, CCDC54, ARHGAP30, IFIT1, TNFSF10, PSMB9, PITPNC1, CFP, CLC, OR1L6, SIGLEC16, DTX3L, BCL2A1, PHTF1, LEPROT, LRRC25, LGALS9, TRIM21, GBP3, SLCO3A1, CX3CR1, LOC654342, EHD1, TST,
CCR1, SLC16A13, RFLNB, NLRP11, CXCL8, MMP8, RASSF4, JAML, TMEM87B, STAT1, TNFRSF10D, RALB, TRGV7, CSRNP1, THEMIS2, LRG1, PHLDA1, NBEAL2, GIPC1, TSPAN14, KIAA0513, CD101, PARP14, SERPINB2, TIMP1,
MYF5, HTRA3, FBN1, DDX60, CEACAM1, SNORD115-31, ETV7, LCE1B, CES1, TCF19, TAGAP, LILRA5, PLEKHA3, CD93, SAMD9L, CYSLTR2, ZNFX1, REDIC1, SELP, NAGA, CD300LB, CT55, SLC4A10, PP13004, SNORA70F,
SNORD115-48, IFI35, GBP2, DEFA4, FFAR4, LGALS9C, SLC12A9, TGM5, IFITM10, TYROBP, CSF1R, IRF8, BCL3, DEFT1P2, TOR1B, DNASE1L1, CLEC5A, ADAM18, ITGAX, CLDN12, KCNH4, PLD4, CCL22, NQO2, TDRD7,
ATOSB, SH3RF1, PAK1, CYP4F2, NHERF4, PPP1R16B, DDX60L, GM2A, STK10, LYST, CYP26A1, ITGB7, SDS, LRRK2, TNFSF4, DCSTAMP, ZNF578, SLC6A8, ZNF737, ICAM4, TNFAIP2, S100A8, ACER3, ZNF479, OK/SW-CL.58,
ANGPTL4, THBS1, HMX3, RGS2, IL6R, SEMA6B, SGK1, C3AR1, OSER1, CYSLTR1, SAMD9, LFNG, PBOV1, PLXNA2, BCL6, IFI6, SIGLEC12, IFIT3, ZNF596, ZNF75D, TMSB10, HP, PTGS1, SLC25A20, NRP1,
TNIP1, CCNE2, ATP10D, FBXO6, CD300C, DPY19L2P1, OAS2, ELL2, MIR517C, TK1, CYP1B1, CD44, PGA3, GIMAP6, SMPD1, B3GALT1, CCL3L3, CCL3, MGAT4A, ADA, XAF1, SNORD20, IFIH1, RGS21, MTMR14,
USP41P, LACC1, P2RY13, PLAAT4, SEMA7A, VSIG4, EDIL3, S100B, CYP4F3, RNF213, ASB2, SLA2, ANKRD22, HRH2, PSME2, HELZ2, RTL5, AQP9, GLRX, ZYX, GRN, GK, MRPL49, CLEC4A, GBP5,
NAGK, TLCD4, SLC26A6, LOC100049716, ASIC2, PIH1D2, RAB3C, CYTH1, GAGE2E, ATOH8, OR52J3, CD86, FCGR3A, CKMT1A, MARCHF2, PRR32, LYN, FLJ45825, CD300LF, FBP1, FAM20C, NEK11, ITSN1, B3GALT4, EXD1,
IL10RA, DAPP1, TLR1, CTSB, FHIP1A, SLPI, ADGRE1, CNTN3, PARP9, PLAUR, CYTH4, IFITM1, UBA7, PLEKHO2, PPP1R42, ID2, TFE3, ADGRF1, ITGAL, NCF2, ITGA6, LOC728323, MOB3C, PTGES, GOT1L1,
NLRC4, CCRL2, ICAM1, BAK1, GSN, TNFRSF9, HK3, OSTM1, SLC43A2, CCL24, CXCR2, ARAP1, IFIT2, DAPK2, FFAR3, WSB2, OAS3, IFNAR2, SELL, PRAMEF14, CCL4, POR, GPAT3, CXCL10, DEGS1,
PLXNB2, IL1A, CISD2, CTNNA1, SCARNA11, PALLD, SLFN5, ATP6V1D, NFKBIA, BTG2, STAT2, DAAM2, PRO2964, PADI4

Down-regulated or lower (236):
GRAMD1B, CFAP97, OTUD6B, BABAM2, SNORD62A, MRPL24, DKFZP434E1119, PINX1, PHC1, ZNF146, GIPC3, GUCA1C, RASAL2, PDE1A, CHRNA5, SNORD13P3, SLC7A5, RYR2, PHOSPHO2, MNDA, ACAD11, ARSK, RTKN2, CCDC73, MIRLET7C,
GABRG1, ZNF790, PSAT1, MTHFD1L, CA8, OR56A5, ADAM9, RPSA2, IRAK1BP1, GRB10, SACS, YES1, RRS1, FABP5P3, SERBP1, PTGES3L, SERPINB4, MYO9A, ASNS, PHKA1, SOHLH2, CA2, WDR59, SNHG12, RAB27B,
NCR3LG1, UBXN8, ZNF607, CDK6, FAM174A, GPT2, MRPS21, GLCCI1, CD48, YAE1, RXYLT1, GPR75, HTR1F, PIBF1, SLC38A1, MFAP4, PALS2, IFNA10, PMAIP1, ZNF566, IFNA21, MIX23, FBXO48, GJA1, PTCHD1,
CYP2R1, PAGE3, SNORD116-10, FAM86C1P, LRRC19, KRT6B, AQP4-AS1, PROK2, E2F5, SBDS, KCNQ5, NIBAN1, LOC100131756, TINAG, CHML, HNF1A-AS1, CCDC112, ZNF286A, RPE65, TCN1, HOXB9, LOC149373, DPY19L2, SLC7A11, ZNF667-AS1,
MIR646HG, VLDLR, EPB41L4A-AS1, ANKRD45, LRP6, ACVR2B, SPRED1, TAS2R4, LRRIQ3, MS4A3, UBE2E2, PLN, ENAH, ADAM21, CCDC50, ERVH-4, MSTN, FERMT1, CCDC169, SNHG32, LOC400590, SNORD53, MARCHF11, GALNT3, CRYBG1,
DST, SLC22A15, DHX33, ALCAM, NAF1, ZNF28, INSR, TMEM67, SLC9B2, LAMC1, GPR32, LINC02901, FAM86B1, ANXA1, ZRANB3, IFT57, STK39, KLRC4-KLRK1, DCAF8L1, TFPI, SLC7A2, MID2, IGF1R, KLF7, OCR1,
PTPN13, HFM1, LOC439938, RIBC2, LOC286297, FLJ13744, STAP1, HSPA4L, IGFBP7, GK2, PAG1, CLDN24, FBRSL1, CCDC59, METTL9, NDUFAF2, BCAT1, PHGDH, LYZL1, LDHC, CXCR6, LOC729080, NLN, PON2, CYP4A11,
SLC29A4, PDLIM1, AFF2, LCE2D, ZNF847P, CLEC4D, SNORD25, NME8, MAP1B, CAD, ZDBF2, SLC1A4, MDM4, JMY, TRIB3, DOCK10, SUMO1P3, SNORD116-6, SH3BGRL, TPCN1, TAS2R31, C4orf46, CSGALNACT2, HOXA11, AKAP5,
BAMBI, CLDN20, SNORA36A, BCL11A, SNORD15A, INPP4B, ZNF70, STAG3L4, XPOT, FLJ38379, CMSS1, PLAAT2, KLRC4, RALGPS2, MIR147A, MIRLET7A1, TAF4B, NUFIP1, SAMD13, PWAR6, ZNF705A, MRTO4, RPUSD2, MRPS31P5, ETV4,
IPO4, SNORD78, ARRDC4, PCDHA2, IGF2BP2, PSG2, RPF2, OR2M2, SLC25A15, RHEX, KIF21A
